EBF1 OE MOUSE GSE2192 CREEDSID GENE 860 DOWN
Mus musculus (genes given as human orthologs), ChEA3 benchmark signatures

Content: genes that go down after a single transcription factor is knocked out, knocked down or overexpressed (GEO study)

Genes (269):
RPS3, TPM1, ITGAV, RPL13, FN1, COL6A2, PTMA, MARCKS, AEBP1, RPL37A, RPL10, PPIB, SNRPE, MORF4L2, SEC61G, DLK1, TMSB10, RPL34, SNU13, RPS23, RPLP1, SNAI2, ARL6IP5, MEG3, CXCL12,
LGALS1, PCDHGA10, F3, RPS19, IGSF10, EMP3, NSA2, SNRPG, RPL19, ZFP36L1, PRDX4, CNN3, RPS10, ARHGEF25, TUBA1A, FSCN1, CD63, ANXA6, LMNA, TLE5, RPL23A, RPL10A, PDGFRA, CTDSP2, TXNDC5,
MTCH1, THY1, H3-3B, CRTAP, RRBP1, HMGN1, FYRD1, RPL6, ACTB, DDX17, BGN, DYNLL1, KCTD10, RPS27A, LXN, MAGED2, H1-0, ACTA2, RPL3, NUCB1, CALU, RBM3, TWSG1, SEPTIN7, ANAPC5,
S100A4, RPL27A, CTSL, SLC12A2, ITM2B, COL1A1, MYADM, MACF1, FKBP9, DCN, SERPINH1, LRP1, RPS26, COL5A2, POLM, SVIL, AHNAK, PCOLCE, RAC1, IGFBP6, CLEC3B, CALM1, ANXA1, ARHGDIB, MMP14,
SLC44A1, TUBA1B, FZD2, VCAN, IFITM3, TSPAN4, RPL7, AKR1A1, TGFB1I1, GNG10, COL3A1, PDCD4, MRFAP1, RPS7, KRTCAP2, RBBP7, TIMP3, RPL5, MT2A, H19, IMPDH2, HCFC1R1, NISCH, SFR1, SRSF5,
GNAI3, CBFB, LUM, TCEAL9, DDX5, CD34, EEF2, RPS28, ITGB1, ARPC2, PFN1, CLK1, CSF1, COL6A1, CDK4, RPS5, ITCH, RPS15A, FAM3C, NOP53, HSP90AB1, RBP1, MT1A, COL1A2, BTF3,
KDELR1, CTNNB1, CNPY2, RPLP0, NDRG1, SNHG1, NAP1L1, HSP90B1, THBS2, MAN2A1, ANGPTL2, HNRNPD, CFL1, SEC31A, C3, PPP2R1A, SGPP1, PLPP1, DDB1, ZFR, GSN, PRRX2, DAP, EWSR1, MYH9,
TMSB4X, FSTL1, SAR1A, SMOC2, SSRP1, MAGED1, CBX6, DSTN, LAPTM4A, FBLN2, TMEM165, EEF1D, CRYZ, NUDT4, GAS1, ITM2C, RPL37, RPL8, TUBA1C, LPAR1, RPS2, CD24, EMP1, NPM1, ACTG1,
NFIX, SRP14, CNN2, NNT, SEPTIN2, CST3, CD81, SOCS2, ANXA4, HK1, CD99, RPS11, PLP2, UGDH, CAPN6, TPM4, PSD, PLPP3, PRRX1, EIF4A2, TRIM28, ATP6V1G1, SERPINF1, APP, POSTN,
DDAH2, RPS24, FOXO3, IKBIP, VKORC1, PTTG1IP, PNP, NUCLEOLIN, PTGIS, YWHAQ, COPA, CRABP1, LIMA1, RACK1, CLIC1, DNM1, PRSS23, S100A11, CPE, BASP1, BRK1, RPL18, RPL28, SPARC, ATP5IF1,
WSB1, PRKAR1A, GNAI2, S100A6, LPP, RPL21, GAS5, ID2, PTX3, HNRNPH1, RPL36, TXNIP, BMI1, COL6A3, HNRNPM, RABAC1, DDX39B, B2M, MYL12B
